Organism: Rattus norvegicus
Source: Enrichr library DrugMatrix
Set type: genes differentially expressed in rat or human cells and tissues after a compound
Resource: https://ntp.niehs.nih.gov/drugmatrix/

Up-regulated or higher (304):
Abcc2 Abcc3 Acsl4 Acta2 Actr10 Adi1 Adora3 Adtrp Agt Ak3 Akr1a1 Akr1c14 Akr1d1 Akr7a3 Alas1 Anapc5 Anxa5 Aox1 Apoa1 Arf4 Arl2bp Asic3 Atad3a Tat Atp5pb
Atp6ap2 Atp6v1f Banf1 Bcap31 Bcas2 Bpnt1 Bri3 Btf3 Bzw1 C1qbp Calm2 Canx Casp4 Cavin3 Ccdc47 Ccng1 Cd63 Cdc42 Cdh17 Cdv3l1 Cept1 Cfl1 Chchd3 Cidea Clu
Cmpk1 Copa Cops9 Cox19 Cp Cr1l Ctsl Cxcl9 Cyb5a Cycs Cyp2c22 Cyp2c6 Cyp3a23-3a1 Dhdds Dnaja2 Dnpep Dstn Dusp3 Dynll1 Dynll2 Ebpl Eef1e1 Eef1g Eif2s1 Eif2s2
Eif3g Eif3h Eif4ebp1 Elovl1 Enc1 Epcam Ephx1 Esd Etf1 Ethe1 Exosc4 Exosc5 Fam98a Farsb Fcf1 Fkbp11 Fkbp1a Gabarap Gadd45a Gars1 Gbe1 Gc Gdi2 Golga7 Gpnmb
Grpel1 Gsr Gsta2 Gstm1 Gstp1 Gtf2h5 Guk1 Havcr1 Hikeshi Hmgn1 Hmgn3 Hnrnpk Hprt1 Hsbp1 Hspa5 Hspa8 Hspb8 Hspe1 Iars1 Icam1 Ifrd1 Inmt Ipo7 Isyna1 Itpa
Kcna2 Kdelr2 Lage3 LOC120102456 Lyplal1 Mal2 Manba Manf Mgmt Mgst1 Micos10 Mif Mrfap1 Mrpl17 Mrps30 Myh9 Ncl-ps1 Ncln Ndfip1 Ndufa3 Ndufa5 Ndufb11 Ndufb5 Nedd8 Ninj1
Nipsnap3a Nme2 Nomo1 Nop58 Npm1 Nqo1 Nsa2 Nsun2 Nupr1 Orm1 Osbpl9 Osgin1 P4hb Pabir1 Pacc1 Paics Park7 Pcbp1 Pdcd6 Pdia3 Perp Pgam1 Pgap6 Pgk1 Pgrmc1
Plau Plin3 Plpp2 Plpp5 Pnpla2 Pnrc2 Pold4 Ppp2ca Ppp2r1b Psat1 Psma1 Psma4 Psma6 Psmb2 Psmb7 Psmc1 Psmc5 Psmd4 Psmd6 Psme2 Ptgr1 Pum3 Rab11a Rab5if Rack1
Rad23b Ran Rbbp7 Rbis Rbm25l1 Rbpms2 Reep6 Rexo2 RGD1561181 RGD1563521 RGD1564906 Rheb Rnf10 Rnf130 Rnf7 Rpl10 Rpl10a Rpl18 Rpl23 Rpl29 Rpl32 Rpl39 Rpl6 Rps10 Rps11
Rps19 Rps20 Rps3a Rps5 Rps6 Rps8 Rpsa Rrp7a Rsl1d1 S100a16 Sars1 Sdcbp Sec11a Sec22b Sec23b Secisbp2l Selenof Selenow Sephs2 Serp1 Shfl Slc3a2 Slc40a1 Smim14 Snrpel1
Snw1 Snx3 Snx5 Sod2 Sorbs2 Spcs3 Srm Srxn1 Ssr2 Ssr3 Stap2 Stbd1 Stradb Sub1 Tacr1 Taldo1 Tcp1 Timm23 Timm8a1 Tmbim6 Tmed10 Tmed2 Tmed9 Tmem11 Tmem147
Tmem205 Tmem248 Tmem97 Tnfaip1 Tnfrsf12a Tomm22 Tprg1l Tpt1 Tram1 Trappc13 Tsku Tubb4b Txn1 Ube2b Ube2f Ubl3 Ugdh Usp14 Vdac2 Vdac3 Vmp1 Vps51 Wbp2 Wdr12 Wdr83os
Ybx3 Yipf5 Ywhah Zwint

Down-regulated or lower (296):
Cela1 Fcna Hadhb Tmem256 Slc66a2 Gjb1 Hadh Ca5a Bach1 Sparc Ldha Serpind1 Arhgef19 Anapc11 Atp5f1c Slc27a2 Lcat Pigr Khk Cib2 Ltap1 Hpn Rcl1 Cxcl12 Slc37a4
Nme3 Ccdc126 Pemt Mvd Abcb6 Tsc22d1 Acox2 Tmem14c Cyp2a2 Acat1 Avpr1a Gckr Alcam Psme1 Plpp3 Pxmp2 Ugp2 Slc10a1 Abcb11 Iah1 Sdhb Mcee Sod1 Yipf1 Alad
Cyp3a18 Rnls Alb Mtarc1 RGD1565889 Apcs G6pc1 F10 Pon1 Eif5 Pmvk Kynu Rnase4 Dhrs3 Cyp17a1 Enpp2 Acadm Acaa2 RT1-Da Hsd17b10 Dpyd Mat1a Hmga2 Fads2 Dio1
Retsat Ahcy Pklr Cth Fcgrt Htra1 Lrp1 Pah Upb1 HSD3B Macrod1 Ehhadh Nlgn2 Csad SULT1C1 Zfp36l1 Aadac Agpat2 Stat2 Asgr2 Atp5mc3 Tmcc2 Rps17 Baat Pts
Selenop Ddc Igfbp3 Nit2 Fetub Lipc Echdc1 Etfb Ier2 G0s2 Sult1e1 Rps15 Rab38 Serping1 Nt5e C9 Scarb1 Itih4 Slco2b1 Ca3 Gsta3 Plg Gls2 Gk Cfi
Ephx2 Mbl1 Tyrobp Sdf2l1 Ccl6 C18h18orf32 Sult2a1 Sumo3 Carhsp1 Map2k5 Nrep Alas2 Agxt2 Uqcrc2 Ppp1r3c Ctsh C1qa Adh1c Srd5a1 Prodh2 Serpina3c Slc19a2 Cideb Spp2 Nsdhl
Hrg Msrb1 Sdc2 Dgat2 C2 Psmb4 Serpina10 Prkd3 Vtn Flna F5 LOC120101643 Rarres2 Sar1b RGD1565157 Pecr Popdc2 Btg2 Hacl1 Nr1h4 Anxa1 Cpb2 Adhfe1 Hao2 Amfr
Fbp1 Ctdsp1 Apoc1 C3 Ndufb8 Rida Enpep Gda Slc22a7 Uox Cd74 Ugt2b15 Nr1h3 Slc25a25 Mtarc2 Xpo7 Wbp1l Abi1 Cpt1a LOC100125365 Haao Cpn1 Ivd Clpx Ang
Prodh1 Cdh1 Furin Sult1a1 Rab17 Comt Prph Pnp Fmo1 Ftcd Fads1 Pc Scp2 Serpina11 Acox1 Azgp1 Wfdc2 Acaa1b Prg2 Decr1 Cisd1 Serpina3n Echdc2 Fgb Psmb3
Otc Pdia5 Acsl1 Fabp1 Dhtkd1 Hsd17b2 Fabp7 Anpep Oaf C4bpb Acadvl Abcc6 Mdh2 Npc2 Hp Maob Cyp1a2 Cmbl Rbp1 Gnmt Kmo Cyp7a1 Insig2 Tmem53 S100a9
Serpina3m Cox7b Prdx4 C1qc Sigmar1 Cyp2e1 Acadl Pbld1 Abca8a Tst Amacr Adipor2 Depp1 Acads Stmp1 Apoa5 Abat Samm50 Pck1 Slco1a1 Plekhb1 Dhrs1 Gamt Gucy1b2 Cd302
H1f0 Eci3 Dpys Smpd1 Snrnp25 Grhpr Aldh3a2 Dlc1 Ces1c Cyp2c11 Ldhal1 Dnase1l3 Crem Tmed7 Slc6a13 Cyp4f6 C4bpa Emc3 St3gal6 Dcxr Cxxc5

Set: Fluconazole-394 mg/kg in Corn Oil-Rat-Liver-5d
